# trovafloxacin DB00685 human GSE9166 sample 3036

Organism: Homo sapiens
Source: Enrichr library Drug Perturbations from GEO
Set type: genes differentially expressed after treatment with a drug or compound
Resource: http://www.ncbi.nlm.nih.gov/geo/

Up-regulated or higher (149):
- AGT (angiotensinogen)
- ALB (albumin)
- APOA1 (apolipoprotein A1)
- APOA2 (apolipoprotein A2)
- APOC1 (apolipoprotein C1)
- APOC3 (apolipoprotein C3)
- APOH (apolipoprotein H)
- AQP3 (aquaporin 3 (Gill blood group))
- AZGP1 (alpha-2-glycoprotein 1, zinc-binding)
- BAAT (bile acid-CoA:amino acid N-acyltransferase)
- BTF3 (basic transcription factor 3)
- CCNL1 (cyclin L1)
- CDKN1A (cyclin dependent kinase inhibitor 1A)
- CLK1 (CDC like kinase 1)
- CNBP (CCHC-type zinc finger nucleic acid binding protein)
- COPS2 (COP9 signalosome subunit 2)
- CRP (C-reactive protein)
- CYB5A (cytochrome b5 type A)
- CYP1A1 (cytochrome P450 family 1 subfamily A member 1)
- CYP2E1 (cytochrome P450 family 2 subfamily E member 1)
- CYP3A5 (cytochrome P450 family 3 subfamily A member 5)
- DDX21 (DExD-box helicase 21)
- DDX47 (DEAD-box helicase 47)
- DEPP1 (DEPP autophagy regulator 1)
- EEF1A1P9 (eukaryotic translation elongation factor 1 alpha 1 pseudogene 9)
- EFNA1 (ephrin A1)
- EIF1 (eukaryotic translation initiation factor 1)
- EIF4A2 (eukaryotic translation initiation factor 4A2)
- EIF5A (eukaryotic translation initiation factor 5A)
- EPM2AIP1 (EPM2A interacting protein 1)
- FAU (FAU ubiquitin like and ribosomal protein S30 fusion)
- FGL1 (fibrinogen like 1)
- FOXO3 (forkhead box O3)
- FTH1 (ferritin heavy chain 1)
- FTH1P5 (ferritin heavy chain 1 pseudogene 5)
- FTL (ferritin light chain)
- GADD45A (growth arrest and DNA damage inducible alpha)
- GDF15 (growth differentiation factor 15)
- GTPBP4 (GTP binding protein 4)
- HNRNPC (heterogeneous nuclear ribonucleoprotein C)
- HNRNPDL (heterogeneous nuclear ribonucleoprotein D like)
- HP (haptoglobin)
- HPR (haptoglobin-related protein)
- HPX (hemopexin)
- HSD11B1 (hydroxysteroid 11-beta dehydrogenase 1)
- IL6R (interleukin 6 receptor)
- IMP3 (IMP U3 small nucleolar ribonucleoprotein 3)
- ISCU (iron-sulfur cluster assembly enzyme)
- KLF6 (KLF transcription factor 6)
- LOC100505584
- MDM2 (MDM2 proto-oncogene)
- MT1E (metallothionein 1E)
- MT1F (metallothionein 1F)
- MT1G (metallothionein 1G)
- MT1H (metallothionein 1H)
- MT1HL1 (metallothionein 1H like 1)
- MT1M (metallothionein 1M)
- MT1X (metallothionein 1X)
- MT2A (metallothionein 2A)
- MT4 (metallothionein 4)
- NACA (nascent polypeptide associated complex subunit alpha)
- NACA4P (NACA family member 4, pseudogene)
- NFKBIA (NFKB inhibitor alpha)
- NR1D1 (nuclear receptor subfamily 1 group D member 1)
- NUPR1 (nuclear protein 1, transcriptional regulator)
- ODC1 (ornithine decarboxylase 1)
- ORM1 (orosomucoid 1)
- ORM2 (orosomucoid 2)
- PACSIN2 (protein kinase C and casein kinase substrate in neurons 2)
- PCBP1 (poly(rC) binding protein 1)
- PER1 (period circadian regulator 1)
- PLA2G2A (phospholipase A2 group IIA)
- PPP1R10 (protein phosphatase 1 regulatory subunit 10)
- PPP1R3C (protein phosphatase 1 regulatory subunit 3C)
- PPP2CA (protein phosphatase 2 catalytic subunit alpha)
- PPP2R2A (protein phosphatase 2 regulatory subunit Balpha)
- PPP4R3A (protein phosphatase 4 regulatory subunit 3A)
- PSMA6 (proteasome 20S subunit alpha 6)
- PTP4A1 (protein tyrosine phosphatase 4A1)
- PTRH2 (peptidyl-tRNA hydrolase 2)
- PUF60 (poly(U) binding splicing factor 60)
- RAB1A (RAB1A, member RAS oncogene family)
- RAN (RAN, member RAS oncogene family)
- RBM39 (RNA binding motif protein 39)
- RBP4 (retinol binding protein 4)
- RHOB (ras homolog family member B)
- RPL18AP3 (ribosomal protein L18a pseudogene 3)
- RPL19 (ribosomal protein L19)
- RPL21 (ribosomal protein L21)
- RPL23A (ribosomal protein L23a)
- RPL27A (ribosomal protein L27a)
- RPL34 (ribosomal protein L34)
- RPL36AL (ribosomal protein L36a like)
- RPL38 (ribosomal protein L38)
- RPL39 (ribosomal protein L39)
- RPL41 (ribosomal protein L41)
- RPL6 (ribosomal protein L6)
- RPL8 (ribosomal protein L8)
- RPLP1 (ribosomal protein lateral stalk subunit P1)
- RPS14P3 (ribosomal protein S14 pseudogene 3)
- RPS15A (ribosomal protein S15a)
- RPS26 (ribosomal protein S26)
- RPS27 (ribosomal protein S27)
- RPS29 (ribosomal protein S29)
- RPS3 (ribosomal protein S3)
- RRAGC (Ras related GTP binding C)
- RSRC2 (arginine and serine rich coiled-coil 2)
- SAA2 (serum amyloid A2)
- SAA3P (serum amyloid A3, pseudogene)
- SAR1B (secretion associated Ras related GTPase 1B)
- SEPHS2 (selenophosphate synthetase 2)
- SERPINA1 (serpin family A member 1)
- SERPINA3 (serpin family A member 3)
- SERPINC1 (serpin family C member 1)
- SERPINE1 (serpin family E member 1)
- SLC20A1 (solute carrier family 20 member 1)
- SLC30A1 (solute carrier family 30 member 1)
- SMN2 (survival of motor neuron 2, centromeric)
- SNHG17 (small nucleolar RNA host gene 17)
- SNORA21 (small nucleolar RNA, H/ACA box 21)
- SNRPB (small nuclear ribonucleoprotein polypeptides B and B1)
- SNRPC (small nuclear ribonucleoprotein polypeptide C)
- SNRPD1 (small nuclear ribonucleoprotein D1 polypeptide)
- SNRPD2 (small nuclear ribonucleoprotein D2 polypeptide)
- SON (SON DNA and RNA binding protein)
- SRSF2 (serine and arginine rich splicing factor 2)
- SRSF3 (serine and arginine rich splicing factor 3)
- SRSF7 (serine and arginine rich splicing factor 7)
- SUZ12P1 (SUZ12 pseudogene 1)
- TAF7 (TATA-box binding protein associated factor 7)
- TENT5A (terminal nucleotidyltransferase 5A)
- TF (transferrin)
- TIGAR (TP53 induced glycolysis regulatory phosphatase)
- TIMM8B (translocase of inner mitochondrial membrane 8 homolog B)
- TNFAIP3 (TNF alpha induced protein 3)
- TNFRSF10B (TNF receptor superfamily member 10b)
- TRIAP1 (TP53 regulated inhibitor of apoptosis 1)
- TRMT112 (tRNA methyltransferase activator subunit 11-2)
- TTR (transthyretin)
- UTP3 (UTP3 small subunit processome component)
- WDR43 (WD repeat domain 43)
- YBX1 (Y-box binding protein 1)
- YTHDF2 (YTH N6-methyladenosine RNA binding protein F2)
- ZBTB16 (zinc finger and BTB domain containing 16)
- ZBTB38 (zinc finger and BTB domain containing 38)
- ZC3H15 (zinc finger CCCH-type containing 15)
- ZFAND5 (zinc finger AN1-type containing 5)
- ZMAT3 (zinc finger matrin-type 3)
- ZNF611 (zinc finger protein 611)

Down-regulated or lower (451):
A1CF, AADAC, AARS1, ABCB1, ABCB4, ABCC2, ABCC3, ABLIM1, ACAA2, ACADVL, ACAT1, ACTG1, ACTN1, ACTN4, ACTR10, ACTR3, ACY1, ADAM9, ADAR, ADI1, ADSL, AHR, AHSG, AKR1B10, AKR1C3,
AKR1C4, ALDH1A1, ALDH8A1, ALDH9A1, ALDOA, ANGPTL3, ANGPTL4, ANXA2, ANXA2P2, ANXA4, ANXA5, ANXA6, ANXA7, AOX1, APCS, APEX1, APOB, APOL3, ARHGAP29, ARL6IP1, ARL6IP5, ARL8B, ARPC1B, ARPC2, ARPC5,
ASGR2, ASS1, ATF4, ATIC, ATP13A3, ATP1B1, ATP5F1A, ATP5F1B, ATP5F1C, ATP5MC3, ATP5MG, ATP5PB, ATP6V0D1, BAG6, BIRC2, BIRC3, BMP2, BTG1, C1S, C3, C4A, C5orf15, CA2, CALM2, CANX,
CAP1, CAPNS1, CAPRIN1, CAPZA1, CARS1, CAT, CAV2, CCL2, CCL20, CCN1, CCNC, CCNI, CCT2, CCT4, CD151, CD24, CD2AP, CD63, CD81, CD9, CDH2, CDIPT, CDK2AP1, CERS2, CFHR1,
CIAO2B, CLDN1, CLIC1, CLTC, CLU, CMPK1, CMTM6, CNDP2, COPB1, COPB2, CORO1C, COX7A2L, CP, CRYZ, CSDE1, CSRP1, CTNNA1, CTNNAL1, CTNNB1, CTSB, CTSL, CXCL1, CXCL6, CXCL8, CYB5R3,
CYFIP1, CYP2C18, DAZAP2, DBI, DDIT4, DDX5, DECR1, DEFB1, DHCR24, DLD, DNAJA1, DYNC1H1, DYNC1I2, DYNLL1, DYNLT1, ECHDC3, ECHS1, ECI2, EEF1G, EEF2, EFR3A, EIF2S2, EIF3CL, EIF4G2, EIF4H,
ENAH, EPAS1, EPS8, ESYT1, ETFA, FABP1, FADS3, FAT1, FDFT1, FGA, FGB, FGG, FILIP1L, FLNA, FLNB, FLRT3, FN1, G0S2, GABARAP, GABARAPL2, GARS1, GATM, GBE1, GBP1, GBP2,
GCLM, GDI2, GHR, GLDC, GLRX, GNAS, GNG10, GNG12, GNG5, GOLPH3, GOT1, GPNMB, GTF2IP1, H2AC6, H3-3B, H3P6, HABP2, HADHB, HDGF, HERPUD1, HEXB, HIF1A, HIGD1A, HLA-A, HLA-B,
HLA-C, HLA-G, HMGN3, HNRNPA1P10, HNRNPA2B1, HNRNPK, HNRNPU, HPD, HSD17B4, HSP90AA1, HSP90AB1, HSP90B1, HSPA1A, HSPA1B, HSPA5, HSPA8, HSPA9, HSPB1, HSPD1, HSPE1, HYOU1, IARS1, ID1, ID2, IDH1,
IER3, IFI30, IFITM2, IGFBP1, IGFBP4, IL32, ILK, IMPA1, IMPDH2, INHBE, ITGAV, ITIH2, ITIH3, ITM2B, JAK1, KLHDC2, KRT18, KRT8, KTN1, LAPTM4A, LAPTM5, LASP1, LBP, LEPROT, LGALS1,
LGALS3, LGALS4, LIPA, LITAF, LOC728825, LPGAT1, LRP10, MANF, MAP2K1, MARCKS, MBNL2, MDH1, MGAT4B, MGLL, MGST3, MIF, MIR21, MKNK2, MMADHC, MMD, MMP9, MOCOS, MORF4L1, MORF4L2, MPST,
MSN, MSRB1, MTCH1, MTCH2, MYD88, MYH9, MYL12B, MYO1B, NAA50, NARS1, NCOA4, NDUFS2, NDUFV2, NNMT, NONO, NOP53, NPIPA1, NPTN, OAZ1, OLA1, OPN3, P4HB, PABPC1, PABPC3, PALLD,
PARK7, PARP1, PCNP, PDCD10, PDHB, PDIA3, PDIA6, PDLIM1, PFN1, PGK1, PGM1, PHB2, PIEZO1, PITPNB, PKD1P1, PLOD2, PLS3, PNRC1, PNRC2, PON2, PPL, PPT1, PRDX1, PRKAR1A, PRSS23,
PSAP, PSAT1, PSMA1, PSMA3, PSMB6, PSMD14, PSMG2, PTMA, PTP4A2, PTPRK, PTTG1IP, QARS, RAB32, RAB5IF, RAB6C, RAC1, RACK1, RFTN1, RHOC, RIC8A, RNF187, RNH1, RPL10A, RPL12, RPL13,
RPL13AP6, RPL29, RPL3, RPL9, RPN2, RPS18, RPS20, RPS27L, RPS8, RPS9, RRAS2, RTN4, RTRAF, S100A10, S100A6, SARAF, SAT1, SDC4, SDCBP, SEC31A, SEC31B, SEC61B, SELENOP, SEPTIN10, SEPTIN2,
SHLD2, SLC25A3, SLC25A5, SLC39A14, SND1, SNX3, SOD1, SPATS2L, SPON2, SPP1, SPTBN1, SQOR, SQSTM1, SRP19, STAT3, STAU1, SUB1, SUMO2, SUMO4, SYNGR2, TALDO1, TAX1BP1, TAX1BP3, TCEA1, TDO2,
TFRC, TGFBI, TGM2, TM4SF4, TM9SF2, TMED5, TMEM123, TMEM176B, TMEM45A, TMSB10, TNFRSF12A, TNIP1, TNPO1, TPM1, TRAM1, TRIB3, TRIM8, TSPAN6, TST, TUBA1B, TUBA1C, TUBA4A, TUBB, TUBB3, TUBB4B,
TXNRD1, UBA1, UBA52, UBB, UBD, UBE2E1, UBE2Z, UGDH, UGP2, UGT1A4, UGT2B15, UQCR10, UQCRC1, USO1, VDAC2, VIL1, VIM, VNN1, VTN, WDR1, WSB2, YARS1, YWHAB, YWHAZ, ZNF706,
ZYX

Study: GSE9166
